Gene list: BRD-K66847579_WZ-7043_HA1E_24_h_1.11_um
Species: Homo sapiens
Database: Harmonizome dataset LINCS L1000 CMAP Signatures of Differentially Expressed Genes for Small Molecules
Set type: small molecule perturbation
Association: gene-small molecule associations by differential expression of gene following small molecule perturbation
Measurement: gene expression by L1000 assay

Increased expression (41):
- PRAME (PRAME nuclear receptor transcriptional regulator)
- CCL2 (C-C motif chemokine ligand 2)
- FERMT2 (FERM domain containing kindlin 2)
- TM7SF2 (transmembrane 7 superfamily member 2)
- EGR3 (early growth response 3)
- ATRX (ATRX chromatin remodeler)
- TIMP3 (TIMP metallopeptidase inhibitor 3)
- CREB1 (cAMP responsive element binding protein 1)
- DDIT4 (DNA damage inducible transcript 4)
- ENPP1 (ectonucleotide pyrophosphatase/phosphodiesterase 1)
- RTN2 (reticulon 2)
- TTC3 (tetratricopeptide repeat domain 3)
- MAFB (MAF bZIP transcription factor B)
- KCNN2 (potassium calcium-activated channel subfamily N member 2)
- SH3BGRL (SH3 domain binding glutamate rich protein like)
- P4HA1 (prolyl 4-hydroxylase subunit alpha 1)
- PHKA1 (phosphorylase kinase regulatory subunit alpha 1)
- IGFBP3 (insulin like growth factor binding protein 3)
- LMCD1 (LIM and cysteine rich domains 1)
- MAOA (monoamine oxidase A)
- LAGE3 (L antigen family member 3)
- DIPK1A (divergent protein kinase domain 1A)
- FABP4 (fatty acid binding protein 4)
- 1060P11.3
- ZMIZ1 (zinc finger MIZ-type containing 1)
- IFIT1 (interferon induced protein with tetratricopeptide repeats 1)
- TUBB2A (tubulin beta 2A class IIa)
- TNFAIP8 (TNF alpha induced protein 8)
- BPHL (biphenyl hydrolase like)
- ACKR3 (atypical chemokine receptor 3)
- THBS1 (thrombospondin 1)
- TUSC3 (tumor suppressor candidate 3)
- DNAJC12 (DnaJ heat shock protein family (Hsp40) member C12)
- NR4A3 (nuclear receptor subfamily 4 group A member 3)
- NEDD9 (neural precursor cell expressed, developmentally down-regulated 9)
- LPL (lipoprotein lipase)
- BHLHE40 (basic helix-loop-helix family member e40)
- MATN2 (matrilin 2)
- KCNK1 (potassium two pore domain channel subfamily K member 1)
- CCDC92 (coiled-coil domain containing 92)
- SERPINB9 (serpin family B member 9)

Decreased expression (37):
- DFFA (DNA fragmentation factor subunit alpha)
- HNRNPD (heterogeneous nuclear ribonucleoprotein D)
- SORL1 (sortilin related receptor 1)
- ANXA1 (annexin A1)
- TSPAN5 (tetraspanin 5)
- EFHD2 (EF-hand domain family member D2)
- SKP2 (S-phase kinase associated protein 2)
- PLPP2 (phospholipid phosphatase 2)
- CDC50B (cell division cycle 50 P4-ATPase accessory subunit B)
- ACSL5 (acyl-CoA synthetase long chain family member 5)
- UCHL1 (ubiquitin C-terminal hydrolase L1)
- LCN2 (lipocalin 2)
- APOE (apolipoprotein E)
- NR2F1 (nuclear receptor subfamily 2 group F member 1)
- FNBP1 (formin binding protein 1)
- SLC12A7 (solute carrier family 12 member 7)
- DKK1 (dickkopf Wnt signaling pathway inhibitor 1)
- GOLGA8A (golgin A8 family member A)
- MAPKAPK5 (MAPK activated protein kinase 5)
- PSMF1 (proteasome inhibitor subunit 1)
- GATA3 (GATA binding protein 3)
- PRPF4 (pre-mRNA splicing tri-snRNP complex factor PRPF4)
- IL13RA2 (interleukin 13 receptor subunit alpha 2)
- CFH (complement factor H)
- DEPTOR (DEP domain containing MTOR interacting protein)
- GAL (galanin and GMAP prepropeptide)
- LY75 (lymphocyte antigen 75)
- CDH1 (cadherin 1)
- POLR2I (RNA polymerase II subunit I)
- RAB4A (RAB4A, member RAS oncogene family)
- CCL5 (C-C motif chemokine ligand 5)
- PRKCH (protein kinase C eta)
- CHI3L1 (chitinase 3 like 1)
- IPO13 (importin 13)
- LGALS4 (galectin 4)
- FXYD5 (FXYD domain containing ion transport regulator 5)
- TARP (TCR gamma alternate reading frame protein)
